BRD-K25737009_-666_SW620_6.0_h_40.0_um
Homo sapiens, Harmonizome dataset LINCS L1000 CMAP Signatures of Differentially Expressed Genes for Small Molecules

Set type: small molecule perturbation
Association: gene-small molecule associations by differential expression of gene following small molecule perturbation
Measurement: gene expression by L1000 assay

Increased expression (141):
SFRP1 FOXO3 HSPA1A JUN CEBPD BPHL BTG2 H2BC6 PLPP3 IRS2 IGF1R SIK1 H1-2 DDIT3 BTG3 TRIM2 DUSP4 PMAIP1 TPBG SQSTM1 TNFRSF21 RSRC2 SCGB1D2 NUPR1 EZR
RND3 ARID5B PPARG PPP1R15A H2BC8 DNAJB9 H2BC5 KLF6 TGIF1 H3-3B CHAC1 GADD45B HMOX1 BHLHE40 SLC38A2 NFIL3 TMT1A PIK3CA ZNF165 DNAJB1 BAG3 CD55 DNAJB2 ZNF331 TUFT1
FOS SCGB2A1 FTH1 ZNF394 YPEL5 IRF9 HSPB1 HSP90AB1 DNAJB4 CD163 ANKRD10 DST FOSL2 FAM13A SCUBE2 ATF4 COL5A2 FOSB BTG1 HSPA2 EGR1 HBP1 TCF7L2 COLEC12 EFNA1
GAGE3 JUND H2BC9 CAV1 IER5 VEGFA NR4A2 DDIT4 PDGFRL DUSP1 H2AC8 RGS1 HSPH1 AZGP1 1060P11.3 EIF1 H2AC6 MXI1 H2BC21 PIK3IP1 MAFF CCN1 NIBAN1 JUNB KLHL24
SPARCL1 NFKBIA MBNL2 PELI1 H2BC7 H3C10 H2BC12 GADD45A PDE4B DENND1B HERPUD1 SCGB2A2 IFRD1 ISG20 IFI27 PLIN2 PLK2 TUBB2A NR4A1 HSPD1 CSRP1 FILIP1L MT1E H2BC12L WLS
OSER1 ISG15 ZFP36 HSPA6 KLF9 ATF3 MT1G RGCC AQP1 RHOB DEPP1 FNDC3B CHI3L1 ADM GAREM1 PER1

Decreased expression (59):
SLC25A15 CCNF RRP1B BLMH FHL1 MTDH KIF2C LGALS3BP RPA1 DKK1 TOP2A PDGFA LAMP5 CENPA MLEC TM9SF2 B3GNT1 RPS11 RBP1 CDK4 PAFAH1B3 PROM1 RCN2 SACS AKR1C3
WSB2 SEPHS1 VOPP1 BST2 CST3 PFN2 CTPS1 SERPINE2 PRDX1 APMAP TBC1D4 B4GALT5 CTSH PTDSS1 NT5DC2 PRDX2 MAGED1 HOXC6 KAZN PLK1 MET UGCG SRSF1 ICMT PLA1A
GNG11 CDC25A NUP210 CCNA2 NPY ATP6AP2 TMX4 CDH2 CA12
